Cell-essential genes in PCI-06A
Homo sapiens, BioGRID ORCS

Genes with a Scaled Bayesian Factor (BF) greater than 0 were identified as fitness genes (hits) for this cell line in this CRISPR screen. The modified BAGEL analysis computed gene-level BFs by the sgRNAs by averaging them instead of summing them. A 5% FDR threshold was used.

Cells: PCI-06A (Cancer Cell Line)
Setup: Timecourse, 14 Days
Phenotype: cell proliferation
Library: Human CRISPR Library v.1.1 (CRISPRn, knockout, Cas9)
Format: Pool, negative selection
Genes scored: 17995
Analysis: BAGEL
Hit criterion: Score.1 (Bayes Factor) > 0.0
Study: Behan FM (2019), PMID 30971826

Hits (1185):
RPL38, RPL34, RPL32, RPL31, RPL26, RPL21, RPL18A, RPL15, RPL12, RPL10A, RGPD6, RCC1, PPWD1, PPIA, POP5, POLR2K, POLR2D, POLR2C, POLR2A, PFDN2, ORC6, NUTF2, NUF2, NSF, NPIPA5,
NOP58, MARS1, MAD2L1, KIF11, IPO11, H2BC7, HEATR1, FAM86B1, EIF5A, EIF3D, DYNLRB1, DTYMK, DBR1, CPSF3, CCT6A, CCT4, BCL2L2-PABPN1, AURKB, ATP6V0D1, ATP6V0C, ALG1L1P, XRCC6, WEE1, USP17L5, UBTF,
UBL5, TMA7, SNRPG, SNRPF, SNRPE, SNRNP200, SF3B6, SF3A3, RRM1, RPS28, RPS20, RPS15A, RPS15, RPS14, RPS11, RPLP2, RPL8, RPL7A, RPL6, RPL5, UBA52, DTL, CLTC, ACTR10, PAFAH1B1,
LTO1, GTPBP4, PSMA6, SUPT16H, MED31, TUBB, DHX9, NARS1, SF1, GINS1, RPL11, PTPN11, PFDN1, PRPF38A, UTP23, COPZ1, NCBP2, TYMS, RPL3, ARIH1, NUBP1, CDK1, TOP2A, DAD1, WDR33,
DHFR, EIF4E, PCNA, CRNKL1, POLR1F, PHB1, ACTR2, GINS2, MCM2, RPL23, PYROXD1, CDK9, RPL13A, CAPZB, CMPK1, RPS16, CDC7, KRR1, SRSF3, RPP21, GPN1, TSLIG1, NOP56, RPSA, RPA3,
NDUFC2-KCTD14, NEDD8, PHB2, POLR2B, QARS1, VPS25, RPL37A, RPS4X, RPL17, NAT10, SF3B5, RPL23A, GMPPB, RBBP5, WDR18, RPS23, PRMT5, HNRNPL, EEF2, ALDOA, PUF60, PLK1, DKC1, EIF1AX, ANAPC10,
PKMYT1, NCAPG2, ERCC3, MCM7, SRSF1, CIAO3, UBE2I, SRBD1, DHDDS, EIF3I, MAK16, DDOST, SNRPB2, RPL36, TBCB, STX4, PRAMEF6, SBDS, ISCU, CDC16, HSPA9, RSL1D1, YARS1, RPL19, FPGS,
RUVBL2, GUK1, POLD1, POLR3F, POLR3B, EFTUD2, ERH, SDAD1, PRPF8, DYNC1I2, SUPT5H, BRF2, TICRR, PAK1IP1, AFG2B, PSMA1, GINS4, LSM2, ADSL, WDR43, RPP38, SNRPD1, IMP3, XPO1, H2AB1,
CIAO2B, SARS1, ATP6V1F, UFC1, PPP1R11, PFDN5, SART3, BUB3, TOP3A, ABCE1, INTS11, DHPS, LCE1A, GPN2, PGGT1B, GTF2A2, CHEK1, MED11, LAS1L, LSM7, GGPS1, SDE2, CFL1, KIF23, TBCA,
MED6, COPS4, LSM5, LSM3, TOPBP1, PGD, VPS28, RPS19, CENPM, UPF2, PPP1R7, RAD51, RFC5, RPL18, RBM14, SNU13, PSMC6, TBCD, CENPW, PRIM1, NAA20, U2AF1, NHP2, PPIL2, EIF2B2,
TUBG1, ATP6V1B2, RPS12, ATP6V1C1, MTBP, DNM2, GFPT1, CCT8, PSMA3, TRMT112, POLD2, TONSL, TCP1, TRAPPC1, MCM5, ORC4, TRAPPC3, NAA50, LCE2A, GSPT1, TRIM37, DDX49, SOD1, XRN1, WDR75,
UBA1, STRAP, RAN, EIF1, LONP1, SAP30BP, RBBP4, CTCF, BANF1, CLP1, IMP4, CCT3, EIF3F, XPO5, PMF1, RTF2, COPB2, NUDT21, POLR1B, ACTL6A, PSMB3, CFLAR, RABGGTB, RPP14, NMD3,
GMPS, ATP2A2, TUBA1C, PRPF38B, ATR, RPL7, TP53RK, RPL13, SRSF7, YJU2, UXT, LCE1E, DEFB103B, YRDC, VRK1, RBMX, CINP, EIF2B3, SPOUT1, GNB1L, KARS1, PDCD11, ECD, RPA1, MARCHF5,
EIF4A3, PSMD6, XAB2, SSU72, CCNC, HSPA8, RPAP1, MDN1, CPSF2, EEF1A1, LSM4, CDC42, EPRS1, UBE2M, MAT2A, PRPF19, BIRC5, EIF2S3, KRTAP5-10, RPL14, ATP6V1A, CDC27, SEC13, COPB1, SF3B3,
LARS1, TRAPPC11, FCF1, SNRPD3, DDX21, SNUPN, MTREX, RPL4, ARPC3, SPCS3, NELFCD, EIF2B5, WDR77, SMU1, VIRMA, UBA2, SPC24, PCBP1, EXOSC6, ESPL1, PCID2, SEH1L, CDC6, COPS5, RPL27A,
ATP6V1E1, RBX1, MAD2L2, ATXN10, UGP2, PSMB2, HAUS1, RAD1, XRN2, ANAPC1, CENPK, DNAJC9, RACK1, H2BC15, TXNL4B, RPS5, SNRPA1, MZT1, UBE2L3, FARSB, CTDP1, IPO13, DARS1, TARS1, SSX4,
ACTR1A, SACM1L, KAT8, PSMA7, COPA, RPS24, TSR2, CFAP20, CHAF1B, NIFK, CCT2, RPS13, DUT, ERCC6L, HYPK, METTL16, ADAR, POLR1C, MYC, SNAPC1, NOP16, NCAPH2, PWP1, RBM17, EXOSC2,
TRAPPC2, THOC1, HAUS3, EFL1, POP1, INTS10, PSMC3, RPF2, SRSF2, UTP15, NAMPT, RPS27A, OGT, RRN3, PPA1, NOL9, GEMIN6, PDPK1, DDX47, KIN, DHX36, GARS1, COPS8, H2BC3, PPP1R12A,
GTF2E1, DHX37, H2AC14, DDX10, IARS1, RAD51C, AIRIM, SKIC8, PRELID1, MFAP1, SRP9, PPP4C, LYRM4, UFD1, RPS9, DDX56, TUBA1B, ARL2, SGO1, EIF2B4, TOMM22, GNL3, RPS3, RPL36A, POTEG,
RHOQ, CENPN, CIAO1, CHMP2A, NUP50, VARS1, EIF2S1, TPT1, TRIM48, CDC123, HNRNPK, COPS2, SMC1A, TBL3, TOP1, NAPA, SF3A2, MAX, RPL30, RMI1, SUPV3L1, CTAGE9, RPS18, SLC35B1, SUPT6H,
AAMP, PSMC4, RPL24, PSMA4, UTP25, DONSON, POLR2F, CCT7, DNAJC11, INTS7, ANAPC4, RFC4, THOC2, MIX23, PSMB7, PPP2R1A, RPS8, FBXO5, SRP54, NIP7, CDC45, DYNLL1, VCP, SPC25, SUPT4H1,
PCBP2, H2BC18, RPL7L1, CDK11A, SMC4, ALG11, PLA2G10, RPL27, RIOK1, SNAP23, PMF1-BGLAP, ELL, NVL, MCM6, CKAP5, MCM3AP, NAA38, KPNB1, NOC2L, CCNK, PSMA5, MED4, RPLP1, USP18, ARPC4,
PPP1CB, UBA5, EIF3B, SNW1, HJURP, GEMIN5, SYMPK, POTEM, RPS21, RPS2, GTF2B, GTF2H2C, NASP, TFRC, MATR3, PSMD14, RACGAP1, UBB, ETF1, STXBP3, POLR2L, PDRG1, ORC5, NDOR1, ERCC2,
ACTR3, CFAP298, FADD, ELOB, GTF3A, XRCC5, DBF4, NEDD1, COX17, ZBTB17, PWP2, BTAF1, POLR2H, PSMA2, CHCHD4, PSMB4, PES1, TBC1D3F, TAF1A, POLR3A, TAF1C, SEC61G, GEMIN8, TXN, CSE1L,
RIOK2, RRP1, TIMM13, LUC7L2, PMPCA, DR1, USP5, WDR7, MPHOSPH10, SAMM50, NPLOC4, NOL10, THOC7, VMP1, DDX52, SRPRA, TXNL4A, ATP6V1D, GNL2, UROD, TRIAP1, TOMM40, ALG2, SLU7, POLR2E,
RPP30, USP39, PPP1R8, GNL3L, EXOSC9, LUC7L3, HUS1, NSMCE3, NAPG, UTP4, RBM8A, PKM, DDB1, TSR1, TELO2, KRTAP9-4, NSA2, COPE, CDC20, POLR2I, PSMB6, PIK3CA, METTL14, ANAPC5, DDX54,
TRAPPC8, RPL22, NCAPG, RPA2, CPSF1, SF3A1, WTAP, TRNT1, BCL2L1, NOP10, PAICS, CMTR1, TMEM167A, DDX59, DCTN3, DHRS3, EIF6, AARS1, SPDL1, PSMD12, NCBP1, BCAS2, LIN52, RTEL1, RPL35,
PRPF4, DIMT1, SAE1, IER3IP1, RAE1, VEZT, NOL12, PMPCB, HCFC1, INTS9, NELFB, NOPCHAP1, ALG14, LTV1, CDC37, RFT1, RRP9, INTS8, KCMF1, TANGO6, TSG101, DEFB4A, PSMD13, EIF3CL, ZNG1C,
PSMG4, AQR, SKA1, ENY2, NSL1, RNMT, CLNS1A, DDX20, EIF3J, GRB2, RBBP7, RPAP3, SNRPB, TRPM7, LCE2B, RAMAC, SYF2, NUP160, ORC3, RPLP0, UTP6, EIF3A, CARS1, ZNG1A, RRM2,
SDHC, CDT1, TIMELESS, ARCN1, FBL, ACTR6, NLE1, TTC27, VDAC2, NUDC, PGM3, PGK1, DUXA, CHMP6, WDR12, INTS4, TAF1B, HNRNPC, RANGAP1, DDX18, POLR1H, HINFP, RLIM, ILF2, BUD23,
TAF6, SRCAP, CDC5L, PRELID3B, TARDBP, RPL35A, RPF1, AFG2A, MRPS33, DHFR2, TXNRD1, H2BC6, SRFBP1, CDIPT, RPS10, FAM133B, EIF4A1, NAA25, POP7, SMC5, RPS6, RBM10, PTGES3, RBMX2, AP2S1,
POLE, INO80, ESF1, DIS3, SSB, GTF2F1, RBMXL1, HDAC3, WDR82, CAPRIN1, CHAF1A, INTS3, DMAP1, PIK3R4, SNRNP40, TRIM49D1, RMP64, TTI2, CWC22, ATP6V1G1, ATP6V1H, GTF2H1, DCTN5, KRTAP4-11, UBE2V1,
LIN9, RINT1, RRP7A, WDR3, ZBTB35, FKBP1A, STX18, SNAPC5, THAP5, SYNCRIP, RFC2, SRP72, SS18L2, CSTF1, MCPH1, ERVW-1, RRS1, URB1, POLR2M, NRF1, ATP5PD, KRTAP5-1, YEATS4, MRPL34, WDHD1,
ORC1, LSM6, GTF3C5, NUBP2, GRWD1, TXNDC9, H2AC12, EXOSC7, UTP11, PPAN, ZNF705D, RSL24D1, U2SURP, CHMP7, KIF18A, EXOSC4, DNAJB6, SCFD1, NUP93, RPN2, YIPF5, GPN3, ATP1A1, DYNC1H1, CDC23,
RBM7, H3C14, SRRT, UPF1, MAP1LC3B, HMGCS1, SMG6, PGAM4, CENPA, KDSR, ESCO2, MED12, TMA16, POLR3C, MFN2, EDC4, OPA1, UTP20, PIK3C3, DENR, H2BC13, ALG1, CSNK2B, RAC1, ANKLE2,
DDX41, ZCCHC9, TAF12, BRF1, MED27, POP4, NOL7, INTS2, POTEJ, ACTB, CUL2, SENP6, SHQ1, ISG15, ASCC3, BOP1, CENPC, EDF1, NUP43, POLE2, NACA, WDR36, EIF3C, PTPN23, SEM1,
LAMTOR3, IGBP1, ZNF511, CPSF4, DCPS, MED20, CHERP, PDE6H, TRMT11, DDX27, PSMG2, LSM10, SMC6, DHX15, MED28, YAE1, GABPA, SMARCA5, URB2, CTPS1, PHF5A, RPAP2, EIF3M, PELP1, NOTCH2NLA,
H2AC6, SNRPD2, NUP88, FAAP24, WDR1, NMNAT1, BRD4, NPAT, MED16, ATRIP, DDX5, RAD17, RPL10, CRKL, GPS1, NUS1, ICE2, DPY30, MYBBP1A, HAUS8, CHMP5, RBBP6, TNPO1, MLST8, DHX16,
PRMT1, TKT, RFC3, PRR23D1, ADAM21, POLA2, MPHOSPH6, GINS3, C2orf76, TFDP1, THOC5, SNAPC4, SNRNP70, TMEM230, EIF1AD, HEATR3, PRC1, NOP9, CSNK1A1, MCM4, TNPO3, PSMC2, SUGT1, PRPF40A, VMA22,
KRTAP5-11, NAA15, PREB, VPS45, EIF5, PHGR1, HMGCLL1, RPL22L1, RNGTT, 729574, CDC73, SSX2, SNRNP27, UBA6, AZI2, YKT6, PSMB5, RFK, WDR5, H2BC8, CSTF3, TUBGCP5, TIPIN, ALG5, TUBA3D,
ALG13, CACTIN, TAF13, TAF10, CENPI, BYSL, BMS1, CHMP3, UTP18, RPTOR, ZNF431, AK6, DNAJA3, FARSA, CRCP, SMC3, PSMG3, NSMCE2, SF3B2, DSTN, RTCB, PIGA, DOHH, CCNH, PPAT,
PRPF6, FAU, TTC4, DDX11, NDE1, EXOSC3, ALYREF, RPE, NCAPH, TUBB4B, RBM18, ISY1-RAB43, RPN1, GTF2IRD2B, ARFRP1, PLRG1, PRKRIP1, MT1H, SLC4A7, POLA1, NOC4L, GTF2H2, DHX8, H3C8, AFG3L2,
AHCTF1, URI1, TMEM183A, COPS6, BNIP3, PSMB1, RAB10, LSG1, PAM16, DEFB104B, EEF1B2, OIP5, GTF2F2, BCCIP, NGDN, HNRNPU, EXOC2, AATF, SRP19, TTK, TCOF1, CNTNAP3B, MMGT1, MRPS18C, MVD,
SNRNP35, SLC25A5, TTC1, U2AF2, UQCRQ, PRAMEF5, VPS16, TPR, HTATSF1, NXT1, HIKESHI, RMP24, DSN1, NAA10, SNF8, DDX51, WDR73, MPPE1, DROSHA, EIF3H, ILF3, FDX2, PSMD2, MRPL36, SAP18,
NUP133, CCNYL1, DSCR4, THOC3, UBA3, MVK, CDK7, BCLAF1, WARS1, OSGEP, KRTAP19-6, ZNHIT6, UFM1, IFITM3, NDC80, WDR70, STN1, UBE2NL, TUT1, LAGE3, NDUFAF2, MASTL, LEMD2, PLK4, TERF1,
DNAJC17, CTC1, GEMIN7, PPP2R2A, PRKRA, ARL1, RNF8, ECT2, NRDC, H2BC9, TRMT10C, IRAK4, RNPS1, BRIX1, TUBGCP3, EXOSC8, USP36, DDX55, DEFB107B, VPS50, RNF20, SYS1, RNF113A, VBP1, MAGOHB,
NCK1, RCL1, CUL3, THAP1, SSRP1, ISG20L2, YBX1, MRE11, ARMC7, PDCD7, ALG10B, PAIP2, NOB1, DCTN2, GNPNAT1, ATP5F1D, RPP40, EWSR1, ATP5PB, NOL6, POLR1A, PSMD4, BANP, ZNF559, CNOT9,
BOLA3, KRTAP12-4, GLMN, NME1-NME2, ANKRD49, ZBTB11, TUBGCP4, PDCL3, MCRS1, RPS7
